LJP006 HS578T 3H-CHIR-99021-1.11
Homo sapiens, Enrichr library LINCS L1000 Chem Pert

Set type: genes differentially expressed after treatment with a drug or compound
Resource: https://clue.io/

Up-regulated or higher (19):
- ACSL5 (acyl-CoA synthetase long chain family member 5)
- CA12 (carbonic anhydrase 12)
- CLCA1 (chloride channel accessory 1)
- CXCL8 (C-X-C motif chemokine ligand 8)
- DDX3Y (DEAD-box helicase 3 Y-linked)
- EIF1AY (eukaryotic translation initiation factor 1A Y-linked)
- IGHA1 (immunoglobulin heavy constant alpha 1)
- IL1R2 (interleukin 1 receptor type 2)
- KDM5D (lysine demethylase 5D)
- KRT6B (keratin 6B)
- NEBL (nebulette)
- PDZD2 (PDZ domain containing 2)
- PI3 (peptidase inhibitor 3)
- PLAT (plasminogen activator, tissue type)
- S100A2 (S100 calcium binding protein A2)
- SLC26A2 (solute carrier family 26 member 2)
- SNAP25 (synaptosome associated protein 25)
- SPOCK2 (SPARC (osteonectin), cwcv and kazal like domains proteoglycan 2)
- SRP72 (signal recognition particle 72)

Down-regulated or lower (45):
- MT1E (metallothionein 1E)
- NGRN (neugrin, neurite outgrowth associated)
- AMIGO2 (adhesion molecule with Ig like domain 2)
- MAFB (MAF bZIP transcription factor B)
- GUSBP3 (GUSB pseudogene 3)
- ST6GALNAC2 (ST6 N-acetylgalactosaminide alpha-2,6-sialyltransferase 2)
- PAM (peptidylglycine alpha-amidating monooxygenase)
- VCAN (versican)
- ABAT (4-aminobutyrate aminotransferase)
- CP (ceruloplasmin)
- AKR1C2 (aldo-keto reductase family 1 member C2)
- ADRB2 (adrenoceptor beta 2)
- HOXB2 (homeobox B2)
- PEX11A (peroxisomal biogenesis factor 11 alpha)
- IGF2BP3 (insulin like growth factor 2 mRNA binding protein 3)
- XIST (X inactive specific transcript)
- FHL1 (four and a half LIM domains 1)
- IGFBP5 (insulin like growth factor binding protein 5)
- ITM2A (integral membrane protein 2A)
- CLGN (calmegin)
- PTGIS (prostaglandin I2 synthase)
- HACD3 (3-hydroxyacyl-CoA dehydratase 3)
- CITED2 (Cbp/p300 interacting transactivator with ED-rich tail 2)
- MT1G (metallothionein 1G)
- PTBP2 (polypyrimidine tract binding protein 2)
- TFPI (tissue factor pathway inhibitor)
- PPP1R3C (protein phosphatase 1 regulatory subunit 3C)
- TMEM47 (transmembrane protein 47)
- ACKR3 (atypical chemokine receptor 3)
- SCPEP1 (serine carboxypeptidase 1)
- CPE (carboxypeptidase E)
- S100P (S100 calcium binding protein P)
- DPYSL2 (dihydropyrimidinase like 2)
- ADIRF (adipogenesis regulatory factor)
- CDC20 (cell division cycle 20)
- MT1F (metallothionein 1F)
- SCGB1D2 (secretoglobin family 1D member 2)
- MN1 (MN1 proto-oncogene, transcriptional regulator)
- CXCL12 (C-X-C motif chemokine ligand 12)
- VCL (vinculin)
- KYNU (kynureninase)
- LAPTM4B (lysosomal protein transmembrane 4 beta)
- HHEX (hematopoietically expressed homeobox)
- CDKN2A (cyclin dependent kinase inhibitor 2A)
- AKR1C1 (aldo-keto reductase family 1 member C1)
